Organism: Homo sapiens
Source: CM4AI KOLF21J CRISPRi Gene Perturbation Atlas, Harmonizome

Up-regulated genes (303):
ACRBP, ACTL8, ADAM12, ADAM28, ADAMTSL2, ADGRB3, ADPRHL1, AIFM3, AKR1D1, ALDH9A1, ANGPTL2, ANKRD37, ANP32E, AOC1, APBB1IP, AQP4, ARHGAP36, ARHGEF4, ARSI, ASAH2, ASB16, ASB18, ASIC1, ATP8B3, ATP8B4,
AZU1, BABAM2, BBS5, BCL2L10, BGLAP, BPNT1, BRINP3, BUB1B, C17orf114, C19orf38, C22orf31, C2CD4D, C9orf152, CACFD1, CAPN11, CAPN8, CARD6, CCDC68, CD247, CD34, CD86, CDC25A, CDC37, CDCA7L, CEND1,
CFAP144, COL4A6, CORO6, CPA3, CPB2, CPNE5, CR2, CRTAC1, CRYL1, CTRL, CTSH, CUL5, CXCL14, CXCL17, CXCL3, CYTIP, DAXX, DCAF12L2, DCDC2B, DDX53, DKC1, DKKL1, DNAH12, DNAH3, DND1,
DPPA2, DPYSL4, EBF4, ECT2L, EFCAB10, EGR2, EIF5A2, EPAS1, ETV4, EXOSC8, EYA4, FAM151A, FAM227A, FAM43A, FBXO43, FCGR2A, FCN3, FGF4, FIBIN, FIZ1, FOXP2, FPR1, FRMPD1, FSTL3, FXN,
GABRA2, GBA1, GCK, GDF5, GGT5, GLIPR1, GLUD2, GMPR, GOLGA8R, GPR75, GPR83, GPRC6A, GRK2, GRM6, GUCY2F, H1-3, H1-6, H4C11, HES4, HIGD1B, HIVEP3, HRH1, HSD17B3, HSPB6, HTR6,
ICOSLG, ING4, INPP4B, ISM1, ISM2, KCNA5, KCNAB1, KCNJ11, KCNJ12, KIF19, KIFC3, KLC3, KLF5, KRT222, LACC1, LAMA4, LAYN, LCN12, LGR6, LHX8, LIMK2, LMX1B, LOC122526780, LOC124903372, LPA,
LRRC37A, MAEL, MAGEL2, MANSC4, MATCAP2, MCHR1, MEIS1, MEMO1, MEOX2, MGAT5B, MINAR1, MITF, MOK, MRO, MT1E, MTDH, MTHFD2, MTTP, MUC19, MYL10, NCS1, NDUFA12, NDUFAF4, NLRC5, NPIPA7,
NREP, NT5DC4, OLIG2, OR1A1, OR2A14, OR52N2, OSBPL7, PAPOLB, PCDHGB3, PCGF6, PHETA1, PIK3C2G, PKLR, PLEKHB1, PLEKHD1, PLXDC1, PM20D2, PMM1, POU6F1, PPARG, PPFIA2, PRDX3, PRMT1, PROB1, PRR4,
PRSS33, PSKH2, PSPN, PTGER4, PTGR3, PTPRQ, PXT1, RAB27B, RADIL, RASD2, RASSF7, RBM20, RCOR2, REEP1, RGCC, RNASE1, RNF112, RNF4, RSPH9, RUMY1, SAPCD1, SCN7A, SDR16C5, SEC61B, SEL1L2,
SEPTIN1, SERPINB5, SERPINB8, SERTM1, SFN, SGK2, SH2B3, SH3BGR, SHC1, SHISAL2A, SIX1, SLC12A1, SLC22A9, SLC30A3, SLIT2, SMIM18, SNRPD3, SNX25, SOX4, SPARCL1, SPATA16, SPMIP6, SPTSSA, SRGN, SRSF10,
STAC2, STPG4, SUPT5H, SUSD2, SYCP1, SYNDIG1L, TACSTD2, TAX1BP3, TCIRG1, THBS1, TIGD2, TIMD4, TLCD2, TMED9, TMEM196, TMEM215, TMEM225B, TMEM234, TMEM236, TMEM255A, TMEM74B, TMPRSS5, TMSB15C, TOX2, TPTE2,
TRIM13, TSHR, TSLIG3C, TSLP, TTLL11, TYMP, UBE2QL1, VAMP5, VEGFC, VILL, VTN, XK, ZNF17, ZNF365, ZNF436, ZNF524, ZNF554, ZNF592, ZNF624, ZNF671, ZNF691, ZNF786, ZNF792, ZNF837, ZNF841,
ZNF843, ZNF98, ZPBP

Silenced gene: RSL24D1
